ethotoin-6052
Homo sapiens, Harmonizome dataset CMAP Signatures of Differentially Expressed Genes for Small Molecules

Set type: small molecule perturbation
Association: gene-small molecule associations by differential expression of gene following small molecule perturbation
Measurement: gene expression by microarray

Increased expression (98):
- ADAM5 (ADAM metallopeptidase domain 5 (pseudogene))
- ADGRA2 (adhesion G protein-coupled receptor A2)
- AIM2 (absent in melanoma 2)
- AKAP6 (A-kinase anchoring protein 6)
- ALDH6A1 (aldehyde dehydrogenase 6 family member A1)
- APOBEC1 (apolipoprotein B mRNA editing enzyme catalytic subunit 1)
- ARHGAP1 (Rho GTPase activating protein 1)
- C1QTNF1 (C1q and TNF related 1)
- CCDC198 (coiled-coil domain containing 198)
- CCRL2 (C-C motif chemokine receptor like 2)
- CCZ1 (CCZ1 vacuolar protein trafficking and biogenesis associated)
- CD6 (CD6 molecule)
- CDHR2 (cadherin related family member 2)
- CDKN1C (cyclin dependent kinase inhibitor 1C)
- CEACAM1 (CEA cell adhesion molecule 1)
- CHN2 (chimerin 2)
- CHRNA10 (cholinergic receptor nicotinic alpha 10 subunit)
- CYP4F2 (cytochrome P450 family 4 subfamily F member 2)
- DOK4 (docking protein 4)
- DRD1 (dopamine receptor D1)
- DUSP13B (dual specificity phosphatase 13B)
- DYRK1A (dual specificity tyrosine phosphorylation regulated kinase 1A)
- DYRK1B (dual specificity tyrosine phosphorylation regulated kinase 1B)
- EPS15L1 (epidermal growth factor receptor pathway substrate 15 like 1)
- EYA3 (EYA transcriptional coactivator and phosphatase 3)
- FBXO40 (F-box protein 40)
- FOXH1 (forkhead box H1)
- FRMD4B (FERM domain containing 4B)
- FYB1 (FYN binding protein 1)
- GNAO1 (G protein subunit alpha o1)
- GNAS (GNAS complex locus)
- GPM6B (glycoprotein M6B)
- GRM8 (glutamate metabotropic receptor 8)
- GSTA3 (glutathione S-transferase alpha 3)
- GULP1 (GULP PTB domain containing engulfment adaptor 1)
- HAAO (3-hydroxyanthranilate 3,4-dioxygenase)
- HOXB3 (homeobox B3)
- HR (HR lysine demethylase and nuclear receptor corepressor)
- ID4 (inhibitor of DNA binding 4)
- IGF2BP3 (insulin like growth factor 2 mRNA binding protein 3)
- IGFALS (insulin like growth factor binding protein acid labile subunit)
- IL5RA (interleukin 5 receptor subunit alpha)
- ITGA3 (integrin subunit alpha 3)
- JPH3 (junctophilin 3)
- KANSL3 (KAT8 regulatory NSL complex subunit 3)
- KCND3 (potassium voltage-gated channel subfamily D member 3)
- KIF21B (kinesin family member 21B)
- KIF25-AS1 (KIF25 antisense RNA 1)
- LAIR1 (leukocyte associated immunoglobulin like receptor 1)
- LINC02249 (long independently transcribed non-coding RNA 2249)
- LOC100131532 (uncharacterized LOC100131532)
- LRRN3 (leucine rich repeat neuronal 3)
- MADCAM1 (mucosal vascular addressin cell adhesion molecule 1)
- MAPK8IP3 (mitogen-activated protein kinase 8 interacting protein 3)
- MAPRE3 (microtubule associated protein RP/EB family member 3)
- MATN1 (matrilin 1)
- MED25 (mediator complex subunit 25)
- MFAP5 (microfibril associated protein 5)
- MUC2 (mucin 2, oligomeric mucus/gel-forming)
- MUC5B (mucin 5B, oligomeric mucus/gel-forming)
- MYOC (myocilin)
- NAG18
- NHERF2 (NHERF family PDZ scaffold protein 2)
- OR52A1 (olfactory receptor family 52 subfamily A member 1)
- PAX5 (paired box 5)
- PCM1 (pericentriolar material 1)
- PDE10A (phosphodiesterase 10A)
- PDE11A (phosphodiesterase 11A)
- PDE12 (phosphodiesterase 12)
- PHLDB1 (pleckstrin homology like domain family B member 1)
- PLEKHF1 (pleckstrin homology and FYVE domain containing 1)
- PRUNE2 (prune homolog 2 with BCH domain)
- PRX (periaxin)
- RAP1GAP (RAP1 GTPase activating protein)
- RGS14 (regulator of G protein signaling 14)
- RHO (rhodopsin)
- RNF126P1 (ring finger protein 126 pseudogene 1)
- RORA (RAR related orphan receptor A)
- RUNX1 (RUNX family transcription factor 1)
- RUNX2 (RUNX family transcription factor 2)
- SAMD9 (sterile alpha motif domain containing 9)
- SCG2 (secretogranin II)
- SERPINE1 (serpin family E member 1)
- SGCD (sarcoglycan delta)
- SIRPA (signal regulatory protein alpha)
- SLC10A1 (solute carrier family 10 member 1)
- SLC12A4 (solute carrier family 12 member 4)
- SPTLC3 (serine palmitoyltransferase long chain base subunit 3)
- STXBP5L (syntaxin binding protein 5L)
- SULT1B1 (sulfotransferase family 1B member 1)
- TAS2R10 (taste 2 receptor member 10)
- TCF3 (transcription factor 3)
- TIMM8A (translocase of inner mitochondrial membrane 8A)
- TMEM94 (transmembrane protein 94)
- TMPRSS15 (transmembrane serine protease 15)
- TNFRSF25 (TNF receptor superfamily member 25)
- ZNF440 (zinc finger protein 440)
- ZNF711 (ZFX family zinc finger ZNF711)

Decreased expression (100):
FBXW7, ZNF250, MBTPS2, ARB2A, IDI2-AS1, APOLD1, CBL, DFFB, SLC25A21, PPP4R3B, OAS3, ZNF286A, GBP2, CAPG, KLHL28, MC1R, AUH, BAG4, LRRC42, LMO2, ACTL8, ZFP69B, RAP1GAP2, ZNF232, VPS54,
LZTR1, CUZD1, FAM204A, ODAD2, VASH2, GCNT1, SYNGR3, MPP3, TOE1, YY2, CISH, CHML, ZNF41, GTF2A1, EPB41L5, CTSF, PRKX, TPST2, PCDHA9, LINS1, PIGN, ELOVL4, CRABP1, ADM, EVA1B,
SLC9A6, PROS1, CCDC186, RHPN1-AS1, GPATCH2L, AKTIP, CCNO, BAHCC1, EOGT, CHIC2, TRAF6, KREMEN2, SALL2, RASAL1, FBXL6, AKAP12, USB1, CEMIP2, KIFC1, MAST3, ARHGDIB, KDM8, P2RX4, ETAA1, PCSK7,
SH2B3, ZNF34, HAUS6, CDC73, TMC7, HOXA4, CYP26A1, MKNK2, IFT22, LRCH1, GLI3, ANP32A-IT1, PLEK2, ZNF165, GPR21, RIN2, ASPHD1, PSTPIP2, DGAT1, C1QTNF3, PMP22, SLC27A6, PODXL2, ZNF675, ULBP2
